# CPC006 RKO 6H-cot-10b-44.4000015259

Organism: Homo sapiens
Source: Enrichr library LINCS L1000 Chem Pert
Set type: genes differentially expressed after treatment with a drug or compound
Resource: https://clue.io/

Up-regulated or higher (91):
- CERS4 (ceramide synthase 4)
- COQ4 (coenzyme Q4)
- ANKRD34C (ankyrin repeat domain 34C)
- NAV2 (neuron navigator 2)
- LIMCH1 (LIM and calponin homology domains 1)
- ATXN10 (ataxin 10)
- HLA-DRA (major histocompatibility complex, class II, DR alpha)
- TAF4 (TATA-box binding protein associated factor 4)
- ATP2B1 (ATPase plasma membrane Ca2+ transporting 1)
- NRF1 (nuclear respiratory factor 1)
- ARMC1 (armadillo repeat containing 1)
- AHCYL2 (adenosylhomocysteinase like 2)
- KHSRP (KH-type splicing regulatory protein)
- CHMP4A (charged multivesicular body protein 4A)
- FAM131B (family with sequence similarity 131 member B)
- SMIM7 (small integral membrane protein 7)
- ATP9A (ATPase phospholipid transporting 9A)
- GJB3 (gap junction protein beta 3)
- UBR7 (ubiquitin protein ligase E3 component n-recognin 7)
- HNRNPA3 (heterogeneous nuclear ribonucleoprotein A3)
- ZNF83 (zinc finger protein 83)
- DHRS7 (dehydrogenase/reductase 7)
- CCDC91 (coiled-coil domain containing 91)
- KLC2 (kinesin light chain 2)
- CLCNKB (chloride voltage-gated channel Kb)
- CDC14B (cell division cycle 14B)
- FAM182B (family with sequence similarity 182 member B)
- RTN3 (reticulon 3)
- GMFB (glia maturation factor beta)
- CARMIL1 (capping protein regulator and myosin 1 linker 1)
- NQO2 (N-ribosyldihydronicotinamide:quinone dehydrogenase 2)
- INTS1 (integrator complex subunit 1)
- DSP (desmoplakin)
- PYGL (glycogen phosphorylase L)
- BTN2A1 (butyrophilin subfamily 2 member A1)
- TMEM230 (transmembrane protein 230)
- ADRB3 (adrenoceptor beta 3)
- CPPED1 (calcineurin like phosphoesterase domain containing 1)
- CPNE6 (copine 6)
- NMT1 (N-myristoyltransferase 1)
- RAP1GAP (RAP1 GTPase activating protein)
- BMP3 (bone morphogenetic protein 3)
- APMAP (adipocyte plasma membrane associated protein)
- MTCL1 (microtubule crosslinking factor 1)
- ARL6IP4 (ARF like GTPase 6 interacting protein 4)
- COL4A3 (collagen type IV alpha 3 chain)
- ARID5B (AT-rich interaction domain 5B)
- ENPP1 (ectonucleotide pyrophosphatase/phosphodiesterase 1)
- ZNF821 (zinc finger protein 821)
- ADRA1A (adrenoceptor alpha 1A)
- ARHGAP12 (Rho GTPase activating protein 12)
- AURKA (aurora kinase A)
- FNDC3A (fibronectin type III domain containing 3A)
- MNAT1 (MNAT1 component of CDK activating kinase)
- GPRASP3 (G protein-coupled receptor associated sorting protein family member 3)
- PNLIPRP1 (pancreatic lipase related protein 1)
- OLFML2B (olfactomedin like 2B)
- TAFAZZIN (tafazzin, phospholipid-lysophospholipid transacylase)
- LAMB4 (laminin subunit beta 4)
- WASHC3 (WASH complex subunit 3)
- TEX10 (testis expressed 10)
- ACVR1B (activin A receptor type 1B)
- HAVCR1 (hepatitis A virus cellular receptor 1)
- IL22RA1 (interleukin 22 receptor subunit alpha 1)
- COPS7A (COP9 signalosome subunit 7A)
- CLOCK (clock circadian regulator)
- KAZN (kazrin, periplakin interacting protein)
- NOX4 (NADPH oxidase 4)
- LINC00588 (long independently transcribed non-coding RNA 588)
- CLCN6 (Cl-/H+ antiporter 6)
- FGF14 (fibroblast growth factor 14)
- CCK (cholecystokinin)
- LILRB3 (leukocyte immunoglobulin like receptor B3)
- DICER1 (dicer 1, ribonuclease III)
- CHRM4 (cholinergic receptor muscarinic 4)
- PTMA (prothymosin alpha)
- IER3IP1 (immediate early response 3 interacting protein 1)
- ELK4 (ETS transcription factor ELK4)
- ALDH18A1 (aldehyde dehydrogenase 18 family member A1)
- CD27 (CD27 molecule)
- CEP72 (centrosomal protein 72)
- JUN (Jun proto-oncogene, AP-1 transcription factor subunit)
- CDH9 (cadherin 9)
- DTNA (dystrobrevin alpha)
- DLEC1 (DLEC1 cilia and flagella associated protein)
- PGRMC1 (progesterone receptor membrane component 1)
- LPAR2 (lysophosphatidic acid receptor 2)
- AAGAB (alpha and gamma adaptin binding protein)
- HBB (hemoglobin subunit beta)
- MAN2B1 (mannosidase alpha class 2B member 1)
- NFIB (nuclear factor I B)

Down-regulated or lower (79):
- AAK1 (AP2 associated kinase 1)
- ABCA5 (ATP binding cassette subfamily A member 5)
- ABCA6 (ATP binding cassette subfamily A member 6)
- ACTL7A (actin like 7A)
- ADM (adrenomedullin)
- ADRB2 (adrenoceptor beta 2)
- AGL (amylo-alpha-1,6-glucosidase and 4-alpha-glucanotransferase)
- ALPG (alkaline phosphatase, germ cell)
- APEH (acylaminoacyl-peptide hydrolase)
- APLNR (apelin receptor)
- AREG (amphiregulin)
- ARL6IP1 (ARL6 interacting reticulophagy regulator 1)
- ARPC2 (actin related protein 2/3 complex subunit 2)
- ATG12 (autophagy related 12)
- ATP2B1 (ATPase plasma membrane Ca2+ transporting 1)
- ATP6V0C (ATPase H+ transporting V0 subunit c)
- ATP6V0E2 (ATPase H+ transporting V0 subunit e2)
- AZU1 (azurocidin 1)
- B3GALT1 (beta-1,3-galactosyltransferase 1)
- BECN1 (beclin 1)
- BLOC1S1 (biogenesis of lysosomal organelles complex 1 subunit 1)
- BMAL1 (basic helix-loop-helix ARNT like 1)
- BMP8A (bone morphogenetic protein 8a)
- BPIFA1 (BPI fold containing family A member 1)
- C6orf62 (chromosome 6 open reading frame 62)
- CAV1 (caveolin 1)
- CDC25B (cell division cycle 25B)
- CDC5L (cell division cycle 5 like)
- CDKN1A (cyclin dependent kinase inhibitor 1A)
- CHIC2 (cysteine rich hydrophobic domain 2)
- COMT (catechol-O-methyltransferase)
- COPS8 (COP9 signalosome subunit 8)
- CORO1A (coronin 1A)
- CPA2 (carboxypeptidase A2)
- CTSS (cathepsin S)
- CX3CL1 (C-X3-C motif chemokine ligand 1)
- DCP1A (decapping mRNA 1A)
- DDR2 (discoidin domain receptor tyrosine kinase 2)
- DENR (density regulated re-initiation and release factor)
- DNAH3 (dynein axonemal heavy chain 3)
- DPP3 (dipeptidyl peptidase 3)
- DUSP1 (dual specificity phosphatase 1)
- EGFR (epidermal growth factor receptor)
- EHD3 (EH domain containing 3)
- EPHA3 (EPH receptor A3)
- ERGIC3 (ERGIC and golgi 3)
- FAM149B1 (family with sequence similarity 149 member B1)
- FOXG1 (forkhead box G1)
- FXYD5 (FXYD domain containing ion transport regulator 5)
- GNB1 (G protein subunit beta 1)
- GPAA1 (glycosylphosphatidylinositol anchor attachment 1)
- H2AC11 (H2A clustered histone 11)
- HEBP1 (heme binding protein 1)
- HESX1 (HESX homeobox 1)
- HLF (HLF transcription factor, PAR bZIP family member)
- HLTF (helicase like transcription factor)
- HNRNPR (heterogeneous nuclear ribonucleoprotein R)
- HTATSF1 (HIV-1 Tat specific factor 1)
- IDH1 (isocitrate dehydrogenase (NADP(+)) 1)
- IREB2 (iron responsive element binding protein 2)
- IRF1 (interferon regulatory factor 1)
- KDELR2 (KDEL endoplasmic reticulum protein retention receptor 2)
- KDSR (3-ketodihydrosphingosine reductase)
- LDLR (low density lipoprotein receptor)
- NCAPD2 (non-SMC condensin I complex subunit D2)
- NPRL3 (NPR3 like, GATOR1 complex subunit)
- PRDM10 (PR/SET domain 10)
- PRDM16 (PR/SET domain 16)
- PSME2 (proteasome activator subunit 2)
- PUM2 (pumilio RNA binding family member 2)
- RAE1 (ribonucleic acid export 1)
- RECK (reversion inducing cysteine rich protein with kazal motifs)
- RPN1 (ribophorin I)
- STAT3 (signal transducer and activator of transcription 3)
- STX1A (syntaxin 1A)
- USP1 (ubiquitin specific peptidase 1)
- ZMIZ1 (zinc finger MIZ-type containing 1)
- ZNF232 (zinc finger protein 232)
- ZNF586 (zinc finger protein 586)
